MGS1068 Murine C2C12 myotube OverExp miR378 6d diff v 3d diff GSE51883
Mus musculus, Enrichr library SysMyo Muscle Gene Sets

Study: GSE51883
Set type: genes differentially expressed in disease samples or models against controls
Resource: http://sys-myo.rhcloud.com/

Down-regulated or lower (99):
Scrib, Ckm, Bysl, Fyn, Clic5, Fads3, Phf10, Htra2, Marchf11, Atad3a, Adam19, Gys1, Arhgdib, Ptn, Ccdc86, 2310022B05Rik, Dlgap4, Sap30, Sertad4b, Prkar2a, Atf3, Ehd1, Mthfd2, Myo18a, Vash2,
Sema3d, Clk1, Best1, Armcx4, Ehd4, Ccl9, Smarcd3, Fgf21, Erbb3, Shmt2, Dync1i1, Morc4, Sae1, Patj, Yars1, Rrad, Cdk2, Micall1, Flnc, Iffo1, Slc25a29, Daam2, Gpt2, Atp2a1, Tpm2,
Tmod1, Slc22a23, Ppfia4, Mid1ip1, Mars1, Chi3l1, Dusp18, Cacna1s, Mymk, Tm6sf1, Ppa1, Nrbp2, Myog, Esyt1, Aldh18a1, Ankrd2, Zfp568, Ptgis, Itga6, Akr1b8, AI464131, Atosb, Fndc5, Ncam1, Midn,
Rbm3, Itga7, Thop1, Svbp, F11r, Atp1a1, Myl9, Baiap2l1, Flcn, Mybph, Fbxo17, Tsc22d3, Gatm, Fn3k, Sipa1l2, Srl, Sema3e, Lima1, Smim22, Inpp5b, Pacsin3, Glrp1, C1qtnf3, Rbmx
